Gene set: 9hr adapin
Species: Rattus norvegicus
Database: Enrichr library TG GATES 2020
Set type: genes differentially expressed in rat or human cells and tissues after a compound
Resource: https://toxico.nibiohn.go.jp/english/

Genes (291):
Aass, Abca1, Acad10, Acmsd, Aco2, Acot2, Acsl3, Actn1, Adh4, Ak4, Akr7a3, Aldh18a1, ALDR5, Ankhd1, Por, Arhgap5, Asl, Asns, Aspg, Atl2, Atl3, Atp1b1, Atp23, Bdh1, Borcs7,
Ca8, Camk2d, Caprin2, Carhsp1, Cars1, Ccnd1, Ccnd2, Cdc50b, Cdkl5, Cep164, Cgn, Cgnl1, Chchd7, Chd7, Chka, Chmp4c, Cib2, Cmip, Cmpk2, Cnn3, Col1a2, Col4a5, Col6a3, Coq8a, Cotl1,
Cpt1a, Cryl1, Ctc1, Cth, Cux1, Cux2, Cybb, Cyp51, Dcp2, Ddx17, Deptor, Dhcr7, Dhdds, Dhrs3, Dhx30, Dhx36, Dnajb6, Dpys, Dtx4, Dynlt3, Ednrb, Eif2ak1, Eif2ak4, Eif4e3, Eif4ebp2,
Eif4ebp3, Elapor1, Eml4, Enpp5, Esrrg, Etfrf1, Fabp7, Fads1, Fam167b, Fchsd2, Fdft1, Fdps, Fgf1, Flad1, Gadd45a, Gadd45b, Gas6, Gask1b, Gbp2, Gck, Gclc, Gclm, Glrx5, Glt8d1, Golm1,
Golph3l, Got1, Gpr108, Gprc5c, Gpt, Gys2, Hacd3, Hamp, Hao2, Hccs, Hdhd3, Hes6, Hip1, Hlcs, Hmgcs1, Hnrnpa1, Homer2, Hpgds, Hspa13, Idi1, Ifgga2l1, Ifit2, Ift25, Inhba, Irak1bp1,
Irf9, Islr, Itsn2, Jam2, Kif21a, Klf3, Klhl42, Klhl7, Kmo, Lcp1, Lgals1, Lgalsl, Lig3, Lims2, Lix1l, LOC100366216, LOC100910973, LOC100912622, LOC102549942, LOC102550824, LOC102554026, Lrat, Lrrc8d, Lss, Map3k12,
Mapk14, Mapkapk3, Mbnl3, Mbtd1, Mcpt1, Mdh1, Mest, Mgam, Micu2, Mmd2, Mmp14, Mphosph8, Mrpl47, Msln, Msmo1, Mtmr12, Mtmr7, Mx1, Mx2, Myo18a, Myo1b, Nat8f5, Nceh1, Ndufaf4, Nectin2,
Nfib, Nipbl, Nlk, Nnmt, Nt5e, Onecut2, P2ry2, Pabpc1l2a, Pafah1b1, Paip1, Pak1ip1, Pals2, Pamr1, Pbrm1, Pdlim1, Pdpk1, Phtf2, Pkp4, Pla2g12a, Pla2g4a, Pld1, Plekha3, Ppif, Ppm1k, Ppm1l,
Ppp1r27, Prelid3b, Prim2, Prkcb, Prkra, Prodh1, Prune2, Psat1, Psmd9, Ptprf, Rab8b, Rcan2, Reck, Reps2, Rfwd3, RGD1559600, Rnf141, Rnf215, Sall1, Scly, Sds, Secisbp2l, Sephs2, Serpina7, Setd5,
Shank2, Sik2, Slc13a4, Slc16a10, Slc17a2, Slc17a3, Slc1a3, Slc22a5, Slc41a3, Slc44a1, Slc6a9, Slc7a7, Slc8a1, Slc9a9, Smarca4, Smim26, Sorl1, Sox7, Sparc, Sppl2a, Srxn1, St6galnac4, Stbd1, Tc2n, Tead1,
Tent4a, Tent5a, Tfrc, Them4, Tifa, Timm17a, Timm21, Timm8a1, Timm9, Timp3, Tmcc3, Tmed5, Tmem161b, Tmem38b, Tnfaip8l1, Tom1l2, Tor3a, Tppp, Tram1, TRIM34B, Trim36, Tsc22d1, Tshz1, Tsku, Ttc3,
Twnk, Ubac1, Ugdh, Ugp2, Usp8, Vamp4, Vav2, Vbp1, Veph1, Vezf1, Wipf1, Wtap, Zbtb4, Zfhx3, Zfp317, Znrf2
